Organism: Homo sapiens
Source: Harmonizome dataset CMAP Signatures of Differentially Expressed Genes for Small Molecules
Set type: small molecule perturbation
Association: gene-small molecule associations by differential expression of gene following small molecule perturbation
Measurement: gene expression by microarray

Increased expression (98):
FYB1 SEMG2 NDUFB7 CD58 NFIB TRIM10 RUNX1 PSCA FLT3LG CCPG1 EED SFTPB CCDC134 LRRFIP1 ENTPD1 SPRR1A ZNF41 PTCRA TRPC1 EGR1 CR1 FSCN3 CFHR4 MS4A6A DCN
MYOF PRDM2 GPR87 IFT27 SYT5 S100A8 TMOD1 THAP3 SHFL ADD2 PDPR BAG4 APOBEC3A LILRB2 SH3BP2 SESN1 KCNJ1 KIF24 ATAT1 LMNA GLIPR1 R3HDM1 AP4S1 COL5A1 KIT
SMAD3 DSG3 OR2B6 RSU1 SLC7A11 FAXDC2 UCN CBL SCAND2P MAP3K1 ZNF639 NOX1 DDIT4 AFF2 SLC34A1 ARID1A FAS WDFY3 KRT83 H3C6 KLF13 RALGAPA1 LMF2 EXOSC1 SPTLC3
S100A2 GNG7 WSB1 NCR2 GRM1 SH3GL3 VCAN ELOA2 NT5M NOL12 TNFRSF4 CD1A PCDHGA8 CNTN5 GHRHR ZMAT4 PHF20 ARHGEF4 MAFF TCP11L1 PDE4C BTG2 MR1

Decreased expression (100):
TACC3, PGP, EMID1, TPX2, CABYR, ARPIN, FAM53B, H1-3, KIF11, STIMATE, MATK, CDCA8, ASPM, ERCC4, USP19, H4C6, RAD54L2, DOC2A, DBF4, TIMM50, SPATA2L, TRAF2, CIDEB, SPDL1, ARID3B,
H1-4, CDKL3, KIF23, NEK11, IDI2-AS1, H2BC14, KIF14, PCF11, AMD1, PLK1, TROAP, FKBP10, INCENP, H2AC16, CLSPN, NDC80, H3C8, MIR22HG, KIF20A, STAG3L4, CENPF, HSPA1L, H1-2, FLJ21369, H1-0,
GLI3, TRAIP, H4C3, CDC20, TCTN2, UBE2C, ZKSCAN3, HOXC10, TXNIP, TPST2, SCGB2A2, KREMEN2, NPFFR1, XRCC3, BCL11B, CKS2, BMP4, ZBTB22, DAGLA, RCAN3, SPC25, MRNIP, ZNF165, CDKN3, CFAP44,
ARHGDIG, MAP6D1, ZFP30, HMMR, OR7E47P, AURKA, H1-5, ZNF34, MRPL44, CENPE, MAST3, NDUFAF7, H2AC14, CENPA, PSRC1, CYP26A1, MOCS3, MITF, TRMU, CLCF1, CCNB1, UBE2S, B3GNT2, EML4, DLGAP5

Set: methotrexate-3214
